# CPC006 LOVO 6H-amiodarone hydrochloride-10.0

Organism: Homo sapiens
Source: Enrichr library LINCS L1000 Chem Pert
Set type: genes differentially expressed after treatment with a drug or compound
Resource: https://clue.io/

Up-regulated or higher (77):
AAK1, ABCA4, ABCA5, ACSF2, ADH5, AFF1, ALPG, API5, APOC4, APOE, ASGR2, ASMTL, ASRGL1, ATP6V0A1, ATP6V1C1, AURKA, BRCA2, CASP1, CBLL1, CDK6, CGA, CHRD, CLDN7, CMAS, COL1A1,
COQ8A, CTTN, DAPK1, DCAF11, DTX2, EBNA1BP2, EDA, EFCAB11, ELOC, EPAS1, FBXO9, FEZ2, FFAR2, FOXF1, HMBS, INF2, IPPK, ITGB5, ITGBL1, JPT2, KAT6A, KAT8, KDM4A, LEPR, MARS1,
MFNG, MTERF3, MYCBP2, NPEPL1, NPR2, NPRL3, NTRK3, PDE6G, PKLR, PLA2G2E, PLPBP, PRKAG2, PRKCI, PRR14, QKI, RBM15B, REEP4, RPA1, RPA3, SLC25A4, SMC1A, SOX11, TCERG1, TG, USP19,
WNT7A, WSB2

Down-regulated or lower (43):
AGER, AGPAT1, ANKRA2, ASPH, ATP2C1, ATP6V1D, BCL7A, BLTP2, BTC, C2, CALY, CANT1, CD86, CLTB, CRB1, DNM1, DPY19L2P2, EED, EML3, ESS2, ETF1, FGFR2, FKBP4, FPGS, GFPT1,
GYG2, JADE2, KCND3, KNL1, LST1, MRPL19, MYBL2, NCK2, PAN2, PLK1, RNMT, TJP1, WASHC3, ZNF821, ZNF83, ZNF862, ZNF91, ZSCAN5A
